Organism: Homo sapiens
Source: Harmonizome dataset Tahoe Therapeutics Tahoe 100M Perturbation Atlas
Set type: drug perturbation
Association: gene-drug perturbation associations by differential expression of gene following drug perturbation
Measurement: gene expression by RNA-seq

Increased expression (100):
EXT1, SMAD3, LMO7, TNFRSF21, MYH14, ATXN1, INTS6, ABTB2, NTN4, ZSWIM6, FNDC3B, TJP1, PITPNC1, PDLIM5, ARHGAP29, KRT8, ACTG1, CTBP2, AREG, PTPRK, PRR5L, NEDD4L, KLF5, SNTB1, MLLT3,
HIVEP2, DNAJC3, ADARB1, CCNYL1, TMEM123, SLC2A1, NFE2L2, TMEM65, ADGRF1, HSD17B2, ERRFI1, HIVEP1, VCL, TIPARP, GMDS, NFAT5, NCEH1, SPATS2L, TLE4, LPP, DST, GCNT3, OSBPL10, CYP1B1, MYO1E,
LURAP1L, RPS12, UTRN, SERPINA1, SERTAD2, HSP90B1, PDE10A, ERN1, IGF2BP2, PPP1R15A, PRKN, LARP1B, ANXA11, POF1B, GAREM1, GOLGB1, KRT18, MYOF, CTNNA1, DPP4, HM13, SLC9D1, EREG, TUFT1, PGCKA1,
POTEF, PPARG, MAGT1, EPB41L5, MYZAP, VEGFA, PIK3R3, WNT2B, ARHGAP23, ARHGAP32, SGMS2, MARCHF3, TBC1D8, RPL35A, SLC45A4, MYO5B, UBAP2, CCSER1, GLCCI1, AXIN2, ADGRG6, SAMD4A, AHRR, IFIT2, WLS

Decreased expression (100):
- NDRG1 (N-myc downstream regulated 1)
- TMSB10 (thymosin beta 10)
- ITPKC (inositol-trisphosphate 3-kinase C)
- PTMA (prothymosin alpha)
- EZR (ezrin)
- FTL (ferritin light chain)
- UBC (ubiquitin C)
- TXNRD1 (thioredoxin reductase 1)
- RAD21 (RAD21 cohesin complex component)
- PLAUR (plasminogen activator, urokinase receptor)
- NAMPT (nicotinamide phosphoribosyltransferase)
- ACTN4 (actinin alpha 4)
- ANXA2 (annexin A2)
- NECTIN2 (nectin cell adhesion molecule 2)
- RPS27A (ribosomal protein S27a)
- PAN3 (poly(A) specific ribonuclease subunit PAN3)
- ST14 (ST14 transmembrane serine protease matriptase)
- TNFRSF10B (TNF receptor superfamily member 10b)
- RPLP1 (ribosomal protein lateral stalk subunit P1)
- LYZ (lysozyme)
- ARL6IP1 (ARL6 interacting reticulophagy regulator 1)
- S100A10 (S100 calcium binding protein A10)
- MKI67 (marker of proliferation Ki-67)
- JUN (Jun proto-oncogene, AP-1 transcription factor subunit)
- PTK2 (protein tyrosine kinase 2)
- HSP90AB1 (heat shock protein 90 alpha family class B member 1)
- CTNND1 (catenin delta 1)
- CD55 (CD55 molecule (Cromer blood group))
- KDM3A (lysine demethylase 3A)
- PTPN12 (protein tyrosine phosphatase non-receptor type 12)
- GARS1 (glycyl-tRNA synthetase 1)
- S100A6 (S100 calcium binding protein A6)
- ZNF292 (zinc finger protein 292)
- ITGB1 (integrin subunit beta 1)
- RPL23 (ribosomal protein L23)
- ZMYND8 (zinc finger MYND-type containing 8)
- HNRNPA2B1 (heterogeneous nuclear ribonucleoprotein A2/B1)
- ZMYM2 (zinc finger MYM-type containing 2)
- NF1 (neurofibromin 1)
- OGA (O-GlcNAcase)
- EEF2 (eukaryotic translation elongation factor 2)
- RBM39 (RNA binding motif protein 39)
- TAF1D (TATA-box binding protein associated factor, RNA polymerase I subunit D)
- AHNAK (AHNAK nucleoprotein)
- TOP2A (DNA topoisomerase II alpha)
- ATAD2 (ATPase family AAA domain containing 2)
- TAF15 (TATA-box binding protein associated factor 15)
- PDIA3 (protein disulfide isomerase family A member 3)
- HSPA5 (heat shock protein family A (Hsp70) member 5)
- RTN4 (reticulon 4)
- RPS5 (ribosomal protein S5)
- PDS5B (PDS5 cohesin associated factor B)
- YWHAZ (tyrosine 3-monooxygenase/tryptophan 5-monooxygenase activation protein zeta)
- ACACA (acetyl-CoA carboxylase alpha)
- CKAP5 (cytoskeleton associated protein 5)
- TM9SF3 (transmembrane 9 superfamily member 3)
- GCLC (glutamate-cysteine ligase catalytic subunit)
- NIBAN2 (niban apoptosis regulator 2)
- THOC2 (THO complex subunit 2)
- RRBP1 (ribosome binding protein 1)
- AP2B1 (adaptor related protein complex 2 subunit beta 1)
- SQSTM1 (sequestosome 1)
- SCD (stearoyl-CoA desaturase)
- TAX1BP1 (Tax1 binding protein 1)
- UBE2B (ubiquitin conjugating enzyme E2 B)
- PIAS1 (protein inhibitor of activated STAT 1)
- PRRC2C (proline rich coiled-coil 2C)
- XPO1 (exportin 1)
- EPCAM (epithelial cell adhesion molecule)
- MARCHF6 (membrane associated ring-CH-type finger 6)
- IQGAP1 (IQ motif containing GTPase activating protein 1)
- CALM2 (calmodulin 2)
- BIRC6 (baculoviral IAP repeat containing 6)
- JUP (junction plakoglobin)
- ZDHHC20 (zDHHC palmitoyltransferase 20)
- HNRNPU (heterogeneous nuclear ribonucleoprotein U)
- ACBD3 (acyl-CoA binding domain containing 3)
- HMGB1 (high mobility group box 1)
- HSPD1 (heat shock protein family D (Hsp60) member 1)
- GAPDH (glyceraldehyde-3-phosphate dehydrogenase)
- MATR3 (matrin 3)
- PTPRF (protein tyrosine phosphatase receptor type F)
- WASF2 (WASP family member 2)
- ESYT2 (extended synaptotagmin 2)
- MAP3K2 (mitogen-activated protein kinase kinase kinase 2)
- LMNA (lamin A/C)
- GCC2 (GRIP and coiled-coil domain containing 2)
- ARL5B (ARF like GTPase 5B)
- NIPBL (NIPBL cohesin loading factor)
- YPEL2 (yippee like 2)
- NUCKS1 (nuclear casein kinase and cyclin dependent kinase substrate 1)
- GNAS (GNAS complex locus)
- RICTOR (RPTOR independent companion of MTOR complex 2)
- ID1 (inhibitor of DNA binding 1)
- NFKBIZ (NFKB inhibitor zeta)
- EMP1 (epithelial membrane protein 1)
- ELF3 (E74 like ETS transcription factor 3)
- CENPF (centromere protein F)
- RNF43 (ring finger protein 43)
- RHPN2 (rhophilin Rho GTPase binding protein 2)

Gene list: Tubulin inhibitor 6_HT-29
Tubulin inhibitor 6 perturbation in HT-29 cell line (Tahoe Therapeutics)
